Gene set: TLR5
Species: Homo sapiens
Database: Harmonizome dataset LINCS L1000 CMAP CRISPR Knockout Consensus Signatures
Description: toll-like receptor 5. This gene encodes a member of the toll-like receptor (TLR) family, which plays a fundamental role in pathogen recognition and activation of innate immune responses. These receptors recognize distinct pathogen-associated molecular patterns that are expressed on infectious agents. The protein encoded by this gene recognizes bacterial flagellin, the principal component of bacterial flagella and a virulence factor. The activation of this receptor mobilizes the nuclear factor NF-kappaB, which in turn activates a host of inflammatory-related target genes. Mutations in this gene have been associated with both resistance and susceptibility to systemic lupus erythematosus, and susceptibility to Legionnaire disease.[provided by RefSeq, Dec 2009] (NCBI Entrez Gene Database, 7100)
Link: https://ncbi.nlm.nih.gov/gene/7100
Set type: gene perturbation
Association: gene-gene associations by differential expression of gene A following perturbation of gene B
Measurement: gene expression by L1000 assay

Increased expression (250):
SLC38A1, DHRS2, ADM, IKBKE, USP7, AUTS2, RBM34, S100A2, SGK1, DNAJA3, CHI3L1, FABP7, GJA1, SNX7, SLN, PPP1R3C, STAP2, IL32, FABP1, ID3, TTN, ACTA1, TGFBI, KRT81, TOX,
UGT2B17, ABLIM1, NDRG1, HSD17B2, PHLDA1, KRT23, CD40, RGS13, CA2, SPRR3, HACD3, GPX3, KRT20, RHOBTB3, PIEZO2, HMGCS2, DUSP1, EPHB2, CD9, MYBPC1, KRT13, COX7A2, CGA, TM4SF1, HILPDA,
GPX2, KRT17, F2RL1, HPGD, S100A10, TMEM45A, AGT, TNNI2, RHOB, MYL1, HK2, FAM162A, AHSG, TNNI1, CA9, LOX, SLC2A1, MRPL18, STC2, FN1, CPB2, NNMT, GCH1, FABP4, COTL1,
STX7, LOXL2, PAH, MYL2, TNNC1, CEMIP, SRD5A1, TNFRSF12A, TPD52L1, APOC3, ACKR3, KLHL41, SWAP70, BTF3P11, APOB, CLCA4, NEDD9, MYBPC2, EFEMP1, FCN3, RNF128, GSTT1, SNX5, CXADR, SGCE,
RAP2A, DYNC1LI2, ATP6V0E1, IRAG2, TNNC2, EPAS1, FABP5, SPRR1B, TNNT1, TPM3, LGALS4, SPINK4, BEX3, HTRA1, SLC2A5, PLS3, MEF2C, TCTA, SIK1, MYOT, ALB, EZR, TGFBR2, TIMP3, PTTG1IP,
MAP3K7CL, CLEC2B, NRCAM, MRPL17, ATP10D, GGH, GPC3, SCD5, RAB1A, MYL11, APOA2, SST, MRPL39, MRPS28, RTN2, GALNT1, EDNRB, CD69, MMP2, GBP2, CORO1C, CNN3, SUPV3L1, MYO1B, TMEM14A,
FOXG1, CYP2J2, GUSBP3, CHI3L2, GSN, TUBB2B, DCK, P3H2, ACAA2, KCNK12, COL2A1, SPRR1A, CD52, F3, SH3BGRL3, MYOZ2, CSRP3, DNMT3A, DUSP11, MRPS30, COMMD3, DYNLT1, PHACTR2, LY96, DYNLRB1,
PGK1, EDN1, TCTN2, UQCR11, CA3, ELOB, CHRNA9, AFP, MRPS33, MRPL13, CKM, USO1, HACD2, CADM1, PAX6, CARHSP1, RFTN1, WEE1, IFRD2, SPINK2, LHFPL2, SERPINB5, RBX1, HSBP1, YIPF5,
ZNF721, SDC2, LMBRD1, VAMP5, PXDN, GPR88, AK1, GMFG, IVL, PKIA, ARHGDIB, MED1, AP1S2, PIGP, MYH2, CD59, GABRB1, MFSD1, CSTB, HYAL1, GRHPR, PSG5, GRB2, TGFB2, CD79B,
ZBTB38, CASP2, ETHE1, PGBD5, CYTL1, APOH, HMOX2, SHB, PLEKHM1, LAPTM4A, AP1S1, BAALC, AKR1B10, CNN2, PEG10, ANG, CA12, SLC25A46, ZNHIT3, DOK5, PSG4, BBOX1, CASD1, TMEM70, COMMD8

Decreased expression (249):
LCN2 LTF CYP1B1 GREB1 CASP10 OLFM4 ASRGL1 TMC5 APOD TSPYL5 STEAP1 IGF1 LGALS1 TCN1 S100A12 CSGALNACT1 ANPEP TARP PROM1 ZBTB18 RNF144A RTN3 CHRDL1 TACSTD2 C1orf115
GULP1 BAD CHKB HOXB2 PPP3CA RGS5 ACP3 LTBP2 CRISPLD2 RARRES1 CADPS2 PNMA8A SIDT2 MGP PNMA1 PDGFRL NEFH HMGA1 NKX3-1 MX1 DLG5 CXCL1 EPCAM GALC NR2F2
TM7SF2 SERPINF1 FASN MARCHF8 MLPH C5AR1 VTCN1 TNS1 GOLM1 SELENBP1 GRB14 RAMP1 AGR2 PLBD1 DEGS1 EHF STON1 RAP1GAP2 OSR2 GAS1 KANK2 RNASE1 LRIG1 TGFB1I1 EMP3
HOXC6 SVIL AP2A2 NPTXR MUC4 SLC24A3 BSCL2 RNF19B G0S2 RUNX3 XK CPSF1 ZCCHC24 KLK2 CPM CIZ1 CNN1 DMXL2 CEACAM8 FCER1G MSMB FAXDC2 WFDC2 COL4A5 MCM7
SLC44A4 CRISP3 PLAAT4 YBX3 PCSK5 MEPCE NBPF10 CROCCP2 VPS51 LSM5 TUBB2A ZCCHC14 SLC15A2 KLK11 KLK3 PLCB3 TRIM28 NACC2 PABPC4 AOC3 NBEA SPON2 FBLN2 ABCA8 S100A9
COL15A1 BPI NR5A1 TIMP1 MDK PLAAT3 OAT PGD CRAT NIBAN1 ELOVL5 SORL1 DEFA4 PLCL1 ARHGAP6 IGFBP2 SFRP4 TMSB15A GALNT3 MAPK13 COL18A1 COL3A1 GLG1 TBCD DCN
S100A6 AKAP12 CDC20 MPP1 SLC39A4 DPT INTS1 DDX11 CFB TCFL5 RERE SPARCL1 MMP8 ALDH1A1 VCAN GOLGA8A COL1A1 KCND3 ATXN1 IRS2 FAAH ECPAS F13A1 KIF13B AZGP1
MAGEB2 ECM2 ASNS VARS1 HERC5 COL6A2 FCGR2A DYNC1H1 LAMA2 BRD4 NLGN4X ZNF516 ADAMTS5 CS CLGN CBX6 PILRB ALDH1A2 NR2F1 PDZD8 ZSWIM8 PRPF4 CTDSPL FBLN1 ZNF318
MLF1 SLC2A4RG KLHL21 ALOX5 DHTKD1 SERPINB2 SFRP1 ANXA6 NMU MAP2K2 UBAC1 TJP2 CLSTN1 PRSS8 DEFB1 STK3 CILP ARID1A GLB1L2 GAS6 EGR3 GOLGA8H AHCY CPVL DVL1
ELF3 PLAT TFPI ARRB2 SCGB1D2 CCNF NQO1 H2AX ZNF239 NINL ZSCAN18 CTBP2 ALDH1A3 PIEZO1 IL1R1 ITGAM INSR BAMBI SPARC BBOF1 MAN1C1 MX2 TRRAP JAG2
